# CPC013 SKB 24H-BRD-A07614565-10.0

Organism: Homo sapiens
Source: Enrichr library LINCS L1000 Chem Pert
Set type: genes differentially expressed after treatment with a drug or compound
Resource: https://clue.io/

Up-regulated or higher (41):
- ABHD2 (abhydrolase domain containing 2, acylglycerol lipase)
- ADH5 (alcohol dehydrogenase 5 (class III), chi polypeptide)
- ALDOB (aldolase, fructose-bisphosphate B)
- APC2 (APC regulator of Wnt signaling pathway 2)
- APMAP (adipocyte plasma membrane associated protein)
- ARHGAP19 (Rho GTPase activating protein 19)
- ASGR1 (asialoglycoprotein receptor 1)
- ATXN2L (ataxin 2 like)
- BBX (BBX high mobility group box domain containing)
- BIRC2 (baculoviral IAP repeat containing 2)
- BMP7 (bone morphogenetic protein 7)
- BNC2 (basonuclin zinc finger protein 2)
- C19orf53 (chromosome 19 open reading frame 53)
- CA14 (carbonic anhydrase 14)
- CANT1 (calcium activated nucleotidase 1)
- CDC14B (cell division cycle 14B)
- DTNB (dystrobrevin beta)
- DYNC1LI1 (dynein cytoplasmic 1 light intermediate chain 1)
- EDA (ectodysplasin A)
- EDDM3B (epididymal protein 3B)
- ENPP1 (ectonucleotide pyrophosphatase/phosphodiesterase 1)
- EPS8L2 (EPS8 signaling adaptor L2)
- FBXL6 (F-box and leucine rich repeat protein 6)
- FIS1 (fission, mitochondrial 1)
- FLJ42627 (uncharacterized LOC645644)
- FN1 (fibronectin 1)
- FOXG1 (forkhead box G1)
- GADD45B (growth arrest and DNA damage inducible beta)
- GHR (growth hormone receptor)
- GRN (granulin precursor)
- GTF2H3 (general transcription factor IIH subunit 3)
- HADHB (hydroxyacyl-CoA dehydrogenase trifunctional multienzyme complex subunit beta)
- LINC01565 (long independently transcribed non-coding RNA 1565)
- NKAPD1 (NKAP domain containing 1)
- PPAN (peter pan homolog)
- PSMB8 (proteasome 20S subunit beta 8)
- PTK2B (protein tyrosine kinase 2 beta)
- RPP38 (ribonuclease P/MRP subunit p38)
- SLC2A6 (solute carrier family 2 member 6)
- STIMATE (STIM activating enhancer)
- TMEM267 (transmembrane protein 267)

Down-regulated or lower (36):
ADAM17, ALDH6A1, ALDH7A1, ARHGAP12, BAD, CCDC30, CHD7, CLOCK, CMAS, COPS8, CRISP3, CTSB, DNAH17, FAM234B, FUBP1, H2BC8, HAX1, HMGCR, HTR2C, IL16, IMPDH1, KAT8, NPR1, NPRL3, NR3C1,
NR4A3, NUP188, PDE4DIP, PPFIBP2, PPIA, PREPL, PRKCI, PRR14, TAPBPL, TEAD3, ZNF821
